Gene set: ULK1 knockdown 96h A549
Species: Homo sapiens
Database: Enrichr library L1000 Kinase and GPCR Perturbations
Set type: genes differentially expressed after knockdown, knockout, mutation or overexpression of the named gene
Resource: https://clue.io/

Up-regulated or higher (300):
A4GALT, AACS, ABCA2, ABCG5, ABHD14A, ABO, ACR, ACTA2, ACTG1, AFP, AGRP, AKR7A2, ALDH1L1, ALX4, AMBRA1, AMPD3, ANXA2P1, AOC4P, AP2S1, AP5Z1, APOC4, APOF, APPL2, ARF3, ARHGAP26,
ARHGEF12, ARSD, ASB7, ASMT, ATP8B3, B3GALT1, B9D2, BBLN, BCL2L10, BMP8B, BRSK2, C8orf44, CABP5, CACNA1A, CACNA1B, CACNA1E, CADM3, CARS2, CAT, CCDC40, CCDC57, CCL1, CD84, CDC14A, CDK13,
CDK17, CFAP70, CHRNA6, CIITA, CLDN11, CLN8, CNOT4, CNOT6, CPLANE2, CRTC1, CST5, CTIF, CUL3, CYP7A1, DCAKD, DDO, DHDDS, DHX57, DLX6, DNAI4, DOP1B, DPYSL4, DRD3, DRICH1, DUX4L8,
EHMT1, ELP6, EPM2A, ERN2, EVI5, EVX1, F11, FAM20B, FBXL12, FBXL18, FBXO21, FCGR1A, FETUB, FKBP4, FN3K, FOXL1, FSCN2, FSHR, FZR1, GADD45A, GBX1, GHRHR, GLT8D2, GLYAT, GNL3LP1,
GPLD1, GPR137, GPR32, GPR50, GPX5, GRIN2C, GRTP1, GTF2F1, GTPBP1, H4C13, H6PD, HCRTR1, HDLBP, HEYL, HFE, HIVEP3, HNRNPUL2, HOXA3, HOXD11, HS3ST3B1, HTR1A, HTR5A, IFNA6, IFT54, IGHV5-78,
ISCU, ITGB3, ITGB8, ITSN1, ITSN2, JPT2, KBTBD2, KCMF1, KCNC3, KCNH1, KCNJ4, KCNQ4, KIAA0930, KLHL21, KLHL22, KLK15, LARP4, LMX1B, LOC100130741, LOC100131510, LRRC3, LYPLA2, MACROH2A1, MAP2K4, MAP7D3,
MBL1P, METTL2B, MFSD12, MGMT, MPIG6B, MR1, MTHFSD, MTMR14, MTNAP1, MTOR, MVK, MYL9, MYLK, MYO1C, MZF1, NAA40, NADK, NAT8B, NBR2, NDST1, NEUROG1, NKX2-8, NOL7, NPHP1, NTN3,
NTSR2, OPRL1, P2RX2, P2RX3, P2RY4, PARK7, PARP8, PCNX2, PDIA5, PDIA6, PFKFB4, PGAP3, PIK3R3, PIN1P1, PLA2G2D, PLA2G4A, PLAAT2, PLCB3, PLEKHA8P1, PLEKHS1, PLPPR3, POLD3, POLL, POLM, POU2F2,
PPARA, PPP2CB, PPY, PRDM10, PRKAG2, PSME3IP1, PTMS, PTPN12, PTPRO, PTPRT, PYGL, R3HDM1, RASAL2, RASSF4, RBM6, RBP3, RCOR3, RDH8, REM1, RETREG2, RGS12, RIMS2, RIOK3, RNF39, RPA4,
RPL13, RPS10, RPS3, RPS6, RRP12, RSRC2, RTEL1, RXFP3, RXRG, S100A5, SAMD14, SHBG, SIK2, SLC12A4, SLC2A11, SLC2A4, SLC2A6, SLC35C1, SLC39A6, SLC6A15, SMPD2, SPAG11A, SPATS2, SRR, SSH3,
STARD3, STX6, TAAR5, TAF13, TAF7, TAS2R9, TBX1, TBX5, TBXA2R, TET3, TEX11, TEX261, TEX28, THRA, TK2, TLK2, TMEM212, TMEM222, TMEM63A, TNFRSF10D, TPT1, TRIM33, TUB, TUBGCP2, TXNIP,
UBB, ULK1, URGCP, USB1, UTS2, UVRAG, VAV3, VIPR2, VPS53, WASHC4, WDR55, WIPI2, WNT3, YTHDF1, YY2, ZBP1, ZFAND5, ZFTRAF1, ZNF221, ZNF322P1, ZNF510, ZNF549, ZNF768, ZNF79, ZSCAN2

Down-regulated or lower (300):
RAB28 SOX30 HTATSF1 APBB1 NPFFR1 TYMS ZMYM5 SDHB MRPS31 IL25 MYL3 OR2J2 ATXN7 GPR31 UCN METTL4 HIF1AN NDE1 PARP1 HAUS5 RBM12 LCMT1 CDK2AP2 NCAPH FGA
STAP1 LSM1 LIG3 ZNF460 ITGB5 LGALS14 RND1 ACVR1B CCDC121 PARD3 HMBS RASSF7 OR12D3 RPS20 CACNG1 CNOT9 SEPHS1 CRYGB TOP3A CYLC1 CT55 TM9SF4 KRABD4 CDC20 COX8A
CUTC ERF ANGPT4 SLC38A4 TPTE HMGB3P1 PRDM5 PLK4 TMEM186 EDAR IL36G SLCO1A2 ST8SIA5 ELAC2 RAD51 KIR2DS5 KIAA1654 DNAL4 TMEM238L PCIF1 RYR1 KCNC2 PSG4 ORC6 PGK2
ATP5F1B DCAF15 LUC7L2 CUBN CCNJ E2F1 CDK20 PPM1F CYREN CWF19L1 LOC100499177 BCL9 SMG6 DRG1 GK2 TSKS HDDC2 CDC25C ARHGEF11 CDX2 ENTPD2 WDR11 RPLP0 APPBP2 DDX28
SCGB1D2 H3C12 LRRC20 PRELID3B LSM4 CACNG5 FGB ADTRP IL22 CACTIN ZNF484 STXBP6 PLSCR1 P2RY10 SLC16A5 TIMM17B SLC6A6 LOC100507284 NFKB2 JADE3 ACTA1 HNRNPA3 XRCC1 KDM4D SNRPB
TRAF2 ARK2N SLCO5A1 CDC25B SPRY4 DPY19L4 GCAT OGG1 APOBEC2 ZNF76 TAAR2 RANBP1 HMGXB4 CPSF6 VPS37A AKAP6 CMC2 ATXN7L1 USP46 NDC1 RRM2 GAB2 GDF10 KLHL3 CDC23
S100A4 RAD9A PDSS1 ZMYM3 SLC22A14 GLRA1 LECT2 MUSK WDR12 KPNA2 POLDIP3 ADRA1A PSMB1 TAS2R7 LANCL2 SP140 FEN1 TOM1 UBR7 ST7L PURG PCDHA2 BIRC5 ZWINT EPHX3
TAF4 MYB SNRPA NCKIPSD CDCA8 PSMC1 FLT3 MCM6 PTPRJ POPDC2 PPIB SETD1A TIAL1 MRPL12 GLP2R LYZL6 LUZP1 CPS1-IT1 TRIM14 ZNF282 EEF2KMT THRAP3 POMT1 EFNA4 PDCD2
KIR3DL1 CYLC2 TAF5L ANAPC1 FASTKD2 MOGAT2 PYCR3 TCEAL4 MCM3AP CTAGE1 OR5I1 MYH3 ASIC1 ZSCAN12 ENOPH1 PFKM TSSK1B PRSS3 RNF8 H2AP KIF22 FAM110D CYP2A7P1 THSD7A RRP8
PEX1 ABCC9 NSUN7 NCOA3 ATF4 IGLL1 SUZ12 PPP4R2 TRMT11 KCNJ9 GRIP2 PCF11 WRN PART1 MYCNOS FMO6P CASQ2 RBM34 PLIN2 GABPB1-IT1 SENP7 ZNF239 DLEU1 CSRP3 KIFC1
TEDC2 TMEM115 ASF1B MRPL40 LY6G6D LSM14A COX10 SP3P PBOV1 ZNF202 HRC KATNA1 GLUD2 RFC4 ATP5MC3 DDX39A NOS3 TULP2 OR2B2 CREBBP GPR135 BOLA1 KHDRBS3 CTNNA2 FAM86B1
PYGM ZNF7 OPRM1 UBOX5 PKMYT1 ZNF518A RPS29 HGH1 TRAPPC12 TNPO2 FANCC METTL8 FRG1 CRYGA KLF12 HESX1 SPCS1 NKX6-1 B4GALT1 MSH4 ITGB1BP2 PRPS1L1 HPRT1 ZNF3 ATP2A1
